Organism: Homo sapiens
Source: Enrichr library LINCS L1000 Chem Pert
Set type: genes differentially expressed after treatment with a drug or compound
Resource: https://clue.io/

Up-regulated or higher (3):
IL32, CD44, ATP6V0E2

Down-regulated or lower (4):
- F2RL1 (F2R like trypsin receptor 1)
- CKAP4 (cytoskeleton associated protein 4)
- SDC1 (syndecan 1)
- CTNNAL1 (catenin alpha like 1)

Gene list: LJP009 A549 24H-KIN001-055-1.11
